CPC013 HT29 6H-trichostatin a-10.0
Homo sapiens, Enrichr library LINCS L1000 Chem Pert

Set type: genes differentially expressed after treatment with a drug or compound
Resource: https://clue.io/

Up-regulated or higher (186):
ACAA2, ACADL, ACOX3, ADAM20, ADH5, AGBL5, AGPAT4, AIRIM, AKAP1, AKAP10, AKR1C2, AKR1C3, ALAS1, ALDH18A1, ALDH1B1, ALDH7A1, ANGPTL4, ANKRA2, ANXA2, AOC3, AP1G2, APAF1, APBA1, APOC4, APOE,
ARHGAP11A, ARHGAP28, ARIH1, ARL4C, ASIP, ASS1, ATF4, ATF5, ATP7A, ATXN2L, AURKB, BAX, BCL7C, BEST2, BFSP2, BMP10, BTF3P11, C1orf35, C1QL1, C1QTNF1, C1QTNF3, C3orf36, C6orf120, C9ORF38, CA12,
CA5BP1, CA6, CACNA1D, CALM1, CAMKK2, CAPN9, CASQ2, CAT, CCDC144A, CCDC91, CCKBR, CCNA1, CCNA2, CCND2, CD200, CD2BP2, CD3E, CDK13, CDKN2A, CDS2, CELSR3, CEP68, CHST4, CLDN15, CLU,
CMA1, CMPK1, CNOT8, COL18A1, COL6A3, CPN2, CPNE3, CPNE6, CRAT, CREBL2, CRISP1, CTBP1, CTNNA1, CTSS, CYP51A1, DAPK1, DDX52, DECR2, DENR, DGCR8, DHRS12, DMAC2, DMTN, DMWD, DNAH3,
DNASE1L3, DNMT3L, DRD1, DST, EDEM3, EEF1E1, ELK1, ENSA, EPOR, ESRRA, ETV2, F11, FAM182B, FBXL14, FBXO24, FGF8, FGFR2, FOXJ2, FOXN3, FSHB, FXYD5, FZD7, GAB2, GABBR1, GADD45A,
GAP43, GDF10, GDF15, GHR, GNAI2, GNAI3, GNAQ, GTF2H3, GULP1, HERC6, HK2, HLA-C, HMOX2, HS2ST1, HSPA1L, HSPH1, HTR5A, IGHM, IKBKB, ISOC1, ITFG1, KCNK7, KEAP1, KIAA0753, KIT,
KYAT3, LINC00588, MAP3K4, MIA2, MLLT11, MPIG6B, NOTCH1, NSG2, PAGR1, PAX8, PCK2, PLS1, PLXNA1, POGLUT2, PPIG, PROS1, PTPRF, RETREG2, REX1BD, RIPOR1, RPL18, SDHAF3, SIKE1, SLC14A2, SNX6,
STK10, TAF9B, TEDC2, TEF, TJP1, TRIM2, VCAM1, VWA7, ZNF451, ZNF586, ZNF821

Down-regulated or lower (118):
IL15, DDAH2, CUL9, OSBPL1A, AKR1C1, GTF2H5, DPYSL3, ARHGAP26, CLN3, DPH5, CDK5RAP3, GFPT1, FGFR2, KRT4, EXOSC2, TMCO1, ACTR2, METTL4, FGA, FBXO28, BBS7, TRIO, CISD1, PGRMC1, CSPG5,
EPAS1, CYTH1, OR1A1, GGCX, GPR137, ATXN1, TNPO2, ELAVL1, AKTIP, NRP2, CDKN1C, ALDH3A2, MST1R, GPAA1, PRKAR1B, CLCNKB, PRR15L, TM4SF1, ASGR1, CEP57, ATP6V0C, ALX3, CD6, DMAC2L, EFCAB11,
PUM2, NOX4, LILRB3, CSN1S1, CD44, HIP1R, MPP3, NOS3, RFX5, NIPSNAP1, TEX264, RAB11FIP2, BEX4, CBS, CDX1, HUS1, CLIP1, CCN1, SGF29, KCNA6, KCND3, DBP, HRC, RPAP1, ADD3,
PSMD10, AASDHPPT, MVB12B, DNM2, PRDX6, JPT2, CCDC88A, ADM, HILPDA, CDC27, DNAJC4, ZNF232, SESN1, PCM1, ATP9A, HTR3A, JMJD6, B3GALT1, EIF4A1, BAHCC1, DAXX, SMNDC1, HFE, ARHGAP25, EIF1AX,
AK4, LOC100170939, GUF1, NOC2L, EXOSC4, BMP4, ALMS1, SH3BP5, PTGES, XPNPEP2, METRN, SYNRG, KHDC4, DCAF8, GAL, TUBB6, OR7C1, ASMT
